Organism: Homo sapiens
Source: Harmonizome dataset Tahoe Therapeutics Tahoe 100M Perturbation Atlas
Set type: drug perturbation
Association: gene-drug perturbation associations by differential expression of gene following drug perturbation
Measurement: gene expression by RNA-seq

Increased expression (100):
TAF1D, GAPDH, PTMA, MATR3, HSP90AB1, RNF145, HILPDA, RPS6, WAC, RSRC2, NAP1L1, PNISR, NPM1, RPS3, P4HA1, SREK1, GOLGA2, RB1CC1, CHD1, EIF1, DIAPH3, RPS12, RPL12, RPL26, DSCAM,
LUC7L3, RPLP1, OLA1, MAP4K5, RPL23, VIM, LRRFIP2, NUP58, RPS14, NAMPT, CANX, RPL36, COPA, PNN, ARRDC3, RPS13, EIF2S2, DEK, RPL9, B2M, PABPC1, MARCHF6, PRPF40A, SET, RACK1,
HSPD1, MIS18BP1, TENT2, BIRC2, RBM25, LUC7L2, RPL32, SEC23A, TFG, HNRNPA1, RPS8, WDR43, OGA, RPS17, PSMA7, SLC2A3, AKAP9, PIBF1, TMEM41B, RRAS2, HMGB2, ATP13A3, RAB8B, CDK19, PRP4K,
TBK1, S100A9, RBM27, TOP1, PEAK1, KIF20B, TAOK3, PPIG, ECPAS, CLINT1, RICTOR, GOLGA4, GARS1, HELZ, EIF5B, RPS15, CKAP5, IWS1, PALM2AKAP2, SEPTIN7, PPFIA1, GIGYF2, NPTN, YTHDC1, UGCG

Decreased expression (100):
HMGA2, INTS6, DST, FNDC3B, KCNMA1, AGAP1, ZC3HAV1, IMMP2L, ZSWIM6, RIGI, ATM, GPC6, THSD4, SLC38A2, PRSS23, SVIL, PRKCA, UBE2E2, PLOD2, MACF1, EGR1, AHNAK, AEBP2, FBXL7, EXOC4,
SERPINE2, FMN1, ZBTB20, EXT1, ABL2, TBC1D5, NUFIP2, RAD51B, RAI14, TBC1D8, TNRC18, VCL, HSP90B1, ITGA2, SPTAN1, JARID2, BICD1, FMNL2, MTHFD1L, PRH1, ATXN1, FLNB, MAP4K4, NABP1, PTPRK,
NAV2, PRELID2, ANXA2, PRKCE, BMPR2, COL5A1, N4BP2L2, NPAS2, RUNX1, BRIP1, PRR16, DYNC1H1, ABR, LPP, SLC2A13, ATG7, ASAP1, CEMIP2, MCTP1, FER, DCBLD2, PCNX4, LMO7, GPC5, ANGPTL4,
IGF1R, DOCK1, ARHGEF28, TRIP12, NAV3, SKIL, FOXO3, PKM, MDGA2, TAS2R14, NLK, SEMA3A, CYTH1, PODXL, DPYD, DENND5B, PHLDB2, BABAM2, AKT3, EGFR, LAMA5, IL6ST, SMYD3, TANC2, BCAR3

Set: Acetazolamide_SW 1271
Acetazolamide perturbation in SW 1271 cell line (Tahoe Therapeutics)
